# LJP005 BT20 3H-radicicol-1.11

Organism: Homo sapiens
Source: Enrichr library LINCS L1000 Chem Pert
Set type: genes differentially expressed after treatment with a drug or compound
Resource: https://clue.io/

Up-regulated or higher (65):
- WNT5B (Wnt family member 5B)
- APOE (apolipoprotein E)
- IER5 (immediate early response 5)
- JMJD6 (jumonji domain containing 6, arginine demethylase and lysine hydroxylase)
- DDIT3 (DNA damage inducible transcript 3)
- HMOX1 (heme oxygenase 1)
- ME1 (malic enzyme 1)
- EYA2 (EYA transcriptional coactivator and phosphatase 2)
- PRNP (prion protein (Kanno blood group))
- RCN1 (reticulocalbin 1)
- IGL (immunoglobulin lambda locus)
- AKR1C3 (aldo-keto reductase family 1 member C3)
- MAP1B (microtubule associated protein 1B)
- IGHM (immunoglobulin heavy constant mu)
- KRT19 (keratin 19)
- HSPA6 (heat shock protein family A (Hsp70) member 6)
- ABCA8 (ATP binding cassette subfamily A member 8)
- IRS2 (insulin receptor substrate 2)
- CHORDC1 (cysteine and histidine rich domain containing 1)
- HSPA8 (heat shock protein family A (Hsp70) member 8)
- GCLM (glutamate-cysteine ligase modifier subunit)
- CYP1B1 (cytochrome P450 family 1 subfamily B member 1)
- IGKC (immunoglobulin kappa constant)
- REG1A (regenerating family member 1 alpha)
- POPDC3 (popeye domain cAMP effector 3)
- UBR4 (ubiquitin protein ligase E3 component n-recognin 4)
- SLC7A11 (solute carrier family 7 member 11)
- ATP2A2 (ATPase sarcoplasmic/endoplasmic reticulum Ca2+ transporting 2)
- IGKV4-1 (immunoglobulin kappa variable 4-1)
- AKR1C1 (aldo-keto reductase family 1 member C1)
- DNAJB4 (DnaJ heat shock protein family (Hsp40) member B4)
- AKR1C2 (aldo-keto reductase family 1 member C2)
- FKBP11 (FKBP prolyl isomerase 11)
- AKR1B10 (aldo-keto reductase family 1 member B10)
- MYBPC1 (myosin binding protein C1)
- FOSL1 (FOS like 1, AP-1 transcription factor subunit)
- HSPE1 (heat shock protein family E (Hsp10) member 1)
- GPATCH8 (G-patch domain containing 8)
- CALR (calreticulin)
- DNAJB1 (DnaJ heat shock protein family (Hsp40) member B1)
- SFN (stratifin)
- NKX3-1 (NK3 homeobox 1)
- OLFML3 (olfactomedin like 3)
- PLIN2 (perilipin 2)
- IGLV2-23 (immunoglobulin lambda variable 2-23)
- HSP90B1 (heat shock protein 90 beta family member 1)
- STEAP1 (STEAP family member 1)
- HSPA1A (heat shock protein family A (Hsp70) member 1A)
- BAG3 (BAG cochaperone 3)
- SYNM (synemin)
- MICAL2 (microtubule associated monooxygenase, calponin and LIM domain containing 2)
- BAG2 (BAG cochaperone 2)
- HERPUD1 (homocysteine inducible ER protein with ubiquitin like domain 1)
- ABHD4 (abhydrolase domain containing 4, N-acyl phospholipase B)
- CES1 (carboxylesterase 1)
- HSPD1 (heat shock protein family D (Hsp60) member 1)
- CRELD2 (CRELD disulfide isomerase 2)
- HSPA5 (heat shock protein family A (Hsp70) member 5)
- HYOU1 (hypoxia up-regulated 1)
- RELN (reelin)
- HSP90AA1 (heat shock protein 90 alpha family class A member 1)
- WIF1 (Wnt inhibitory factor 1)
- FTH1 (ferritin heavy chain 1)
- PROM1 (prominin 1)
- HSPH1 (heat shock protein family H (Hsp110) member 1)

Down-regulated or lower (28):
ADD3, ADRB2, ARHGDIB, ASPN, CD1E, CRABP2, DAAM1, EFNA1, ETS2, FIS1, GGCT, GUCY1A1, HOPX, IFIT1, IL1RN, LTB, MAL, NREP, RAPGEF5, RGS5, RNF128, S100A9, SFRP4, TFAP2B, TMEM45A,
TPSAB1, TPSB2, TRIM14
